NEIL1
Homo sapiens, Harmonizome dataset LINCS L1000 CMAP CRISPR Knockout Consensus Signatures

nei endonuclease VIII-like 1 (E. coli). This gene is a member of the Nei endonuclease VIII-like gene family which encodes DNA glycosylases. The encoded enzyme participates in the DNA repair pathway by initiating base excision repair by removing damaged bases, primarily oxidized pyrimidines. Multiple transcript variants encoding different isoforms have been found for this gene. [provided by RefSeq, Feb 2012] (NCBI Entrez Gene Database, 79661)

Link: https://ncbi.nlm.nih.gov/gene/79661
Set type: gene perturbation
Association: gene-gene associations by differential expression of gene A following perturbation of gene B
Measurement: gene expression by L1000 assay

Increased expression (250):
RARRES1, LXN, MT1F, FRZB, SST, TMT1A, MT1E, CXCL14, ADIRF, SCNN1A, CFH, C7, SELENBP1, CD320, FABP1, MT1H, CXCL12, MT1G, SPON1, SEMA3F, NNMT, CAB39, L1CAM, GPX1, PDGFRA,
TXNDC9, GRB7, CDH1, ZG16, PLPBP, S100A8, AKR1C2, SERPINE2, GTF3A, NPY1R, UFM1, NEBL, PXMP2, HMGB3, PSME1, AKR1C1, PLAT, CYBA, MT1HL1, ACAT1, PCNA, TIMM8B, HTRA1, SPCS3, CEP15,
VWA5A, KRT20, SLC44A4, PTTG1, EIF5A, GSTO1, KAZN, TMEM50B, TNS3, IL1R1, SNCA, REEP5, H1-2, AKR1C3, TBX2, MRPL57, GMDS, GPD1L, IFITM1, ASH2L, ALG5, COG7, PDCD4, PCCB, ZMYND8,
ID3, AQP3, NSDHL, SLC27A2, ID1, CCNB1, CASP10, IFITM2, VAMP8, CEACAM7, GLDC, LEFTY1, DCXR, PCK1, TMEM160, DMBT1, ITM2C, CLC, NPTX2, SIVA1, COX7B, CLU, SPARC, AKR7A2, LAMP5,
ST6GAL1, GREM1, DDX10, OLFML3, NME4, FCGBP, HAMP, ADH1C, GSTZ1, WFDC1, GSS, QPRT, PDGFRL, CLCA1, STX7, TMEM243, SKAP2, LCN2, ANO10, SEPHS1, SDC1, CRIP2, LAT2, FBP1, DNASE1L3,
CDCA4, PIP5K1B, DEFB1, TMEM164, PGAP3, PLA2G2A, SPINT2, FAM162A, SRPX, PSMB9, XPO7, NR2F2, MECOM, CETN2, GNAS, TSPAN14, DDHD2, MRPL48, TSPAN8, COBLL1, APOC1, ERGIC3, IFITM3, PID1, TENT5C,
CHST15, RGS4, SRPRB, NXT1, FUCA1, LSM1, AKR1A1, ATP10B, SLC25A15, ZNF185, RAI2, PSMB8, TSLIG3A, LGALS13, COPS7A, ZCCHC24, TFPI, GPX3, DOK5, ANAPC15, DHRS9, GTPBP8, IGFBP5, NR2F1, KCNJ15,
MYCBP, PI3, JPT1, ADAMDEC1, GMFG, H2AZ2, OCRL, MSMO1, STOM, PDE1A, MSRB2, CLTB, PPP2R3C, OLFM4, PPP3CA, FST, CBR3, CCND2, DIP2C, CLIC5, MUC2, PAPSS2, MXRA5, DDX42, TSPAN1,
SELENOP, ATP5MG, TENT5A, CDH6, MUC4, COX5B, FGF13, BACE2, TBC1D9, TSPAN6, C14orf132, REG1B, SCAND1, SAP18, CDKN1C, MEIS1, SNRPG, HMBS, ZNF593, SLIRP, STEAP3, MATN2, CREG1, UROS, BMERB1,
PDZD8, PTPRD, L1TD1, COMMD8, DNAJC8, MTARC1, ERLIN2, ICMT, GCHFR, UGT2B17, NDUFB2, HSD17B2, CLDN7, RPS27L, PKIG, ABHD10, GALNT6, SURF1, MAL, MRPS33, SATB2, PPP1CA, PIP4K2C, ATP6V1B1, PRDX2

Decreased expression (249):
HSPA1A, RHOB, GABRP, TRIB3, SIRT3, SLC16A1, MYBPC1, TBC1D31, HSPA4L, SERPINB2, LYST, XIC, ITGAM, MAGEA3, LEF1, STC2, PRAME, DSP, RGCC, CD1E, DKK1, F13A1, PGGHG, KLF9, APOLD1,
ALDH1A2, CCDC86, ADM, H1-0, MAGEA4, IL32, CHI3L2, CTSZ, VWF, NIT1, GADD45A, CD1B, ARID4B, IRS2, SERPINB8, GEM, PENK, SOX9, GPR88, SIAH2, PILRB, ELOVL5, SMC1A, JMJD6, FGR,
GPR183, GPATCH8, MCTP1, MAN2A1, BRD4, USP18, SRSF11, NID1, CLPX, C5AR1, TTN, CCN3, RELB, TARP, MYBL1, FRS2, MAGEA12, MBNL2, HOXC10, PALLD, YES1, FCER2, SLC12A7, NIBAN1, AZGP1,
PEA15, TAC1, CHORDC1, RASGRP1, ANKRD11, NFATC3, MCOLN1, ATAD2, CCL20, PER1, HMOX1, LAMB3, PXDC1, TSPYL5, PKP1, ZSWIM8, RORA, MYH9, MMP7, BTG1, NCOA3, TUG1, NCF2, AHCYL1, GABARAPL1,
REV3L, IL27RA, ZFAND5, SLC7A5, ARAP2, SELL, SERTAD2, SPON2, DDAH1, USP47, PLEKHA1, BEX1, NOD2, ARG2, PDHX, SMCHD1, CDC45, IFRD1, RTN4, SLC7A7, EMP1, CXCL13, SENP6, TIPARP, CSRP2,
TYMP, CD1D, ZEB1, NBPF10, USP25, HACD3, CKM, ENPP2, MID1IP1, KPNB1, ARGLU1, MLLT11, PAM, MARCHF7, AGAP1, EXOC5, PDGFC, LTF, DMXL2, LCK, PHACTR2, KPNA4, HSPB1, PPP2R5E, VEGFA,
CD55, USP32P2, SNTB1, RAD23B, DYNC1LI2, G0S2, KLF4, MYOF, HSPB8, KCTD13, CAPN2, CSF1R, ACSL1, CNN3, TLR4, SLC3A2, TMEM260, DLK1, RHOBTB3, SERPINB7, TNFRSF21, GPR37, ATP6V1C1, DNAJB2, CEP350,
ATF3, ARID1A, DLG1, MYC, TAGLN2, CCR7, MTR, TRPS1, YBX3, ZIC1, FBN2, MYO6, LUC7L3, CHST2, NEDD4, ZNF146, ALOX5AP, NTRK2, SF3B4, PDE4DIP, DUSP14, ENAH, RNF167, PTPRK, BTBD3,
ROBO1, MACF1, LAMP3, GSDME, MARK4, MNAT1, CHD1, CAPN7, SOS1, CNOT3, PERP, SYNM, FBXL12, RAD21, SHOX2, SRPK2, SECISBP2L, AREG, TCF12, SSX1, TUT4, GLRX, CD1A, ARPP21, CEP76,
SQLE, NFAT5, CD69, TGFB1, TOB2, CLDND1, KDM6B, UPP1, FZD10, DLGAP4, CCL4, DLX5, MAPK1, EN1, HOMER3, WBP11, CLIP1, PIGB, CRABP2, MTMR11, VGLL4, HPGD, LARP6, ADGRL2
